Organism: Homo sapiens
Source: Enrichr library LINCS L1000 Chem Pert Consensus Sigs
Set type: genes differentially expressed after treatment with a drug or compound
Resource: https://maayanlab.cloud/sigcom-lincs/#/Download

Up-regulated or higher (246):
ABCB4, ACKR3, ACOT7, ACP6, ADAM28, ADAMDEC1, ADAMTS1, ADH1B, ADH1C, ADO, ADRA2A, AK4, AKR1C3, AMPD3, ANO1, AOC1, AP1G2, APLP1, APOD, APOE, AREG, ARG1, ASCL1, ASRGL1, ATP1A1,
B4GAT1, BHLHE41, C3, CA12, CA2, CAD, CCL19, CCL4, CCL8, CCND1, CCNL2, CD36, CD52, CD59, CFB, CFH, CHCHD7, CHI3L1, CHST2, CILP, CLCA1, CLEC2B, CLIC5, CLNS1A, COL16A1,
COL18A1, COL3A1, COL9A3, COMP, CP, CPSF1, CPVL, CTSK, CXADR, CXCL10, CXCL14, CXCL9, CYFIP2, DDHD2, DEFA4, DGLUCY, DLD, DPT, ECI2, EGR2, EGR3, ENO2, ENPP2, ENPP4, EPCAM,
EPS8L3, ESR1, F12, F2RL1, FADS3, FAM107A, FAM3C, FAR2, FGF9, FGL2, FKBP10, FKBP5, FUCA1, G0S2, GAA, GAB2, GAL, GANAB, GAS6, GASK1B, GBP2, GLUL, GMDS, GOLGA8A, GPC3,
GSN, GSTM3, GTF2H4, HLA-DPA1, HLA-DPB1, HLX, HMGA1, HOXB2, HOXB6, HP, HSD17B2, IFRD2, IGF1, IGHMBP2, IKZF1, IMPDH2, ITM2A, ITPK1, IVNS1ABP, KCNJ2, KCTD12, KDELR1, KLF13, KLF4, KLF5,
KRT19, KRT8, L1CAM, LAMC2, LAPTM4B, LGALS3BP, LGALS4, LIF, LIG1, LRIG1, LTBP3, MAP7, ME3, MECOM, MEN1, MEP1A, MMP10, MMP12, MMP9, MTERF3, MUC16, MYB, MYCBP, MYH10, NAT10,
NBPF10, NCKIPSD, NDUFV1, NOP16, NTRK2, NUP210, P2RY13, P2RY14, PAK1, PCDH9, PCNA, PCOLCE, PDE4DIP, PDGFRA, PFKL, PIDD1, PIP, PLAT, PLD3, PLTP, PLXNA3, PLXNB1, POLR2H, PPA1, PRKCD,
PRKCQ, PRPF19, PRR7, PTGER4, PTHLH, PTPRN2, PWP2, RAB40B, RAMP1, RBBP8, RBP4, RCAN2, REC8, RFC4, RNASET2, RPIA, RRM1, SCGB2A1, SDC2, SELENOP, SEMA3B, SERPINA1, SERPINA5, SERPINF1, SERPINI1,
SF3B2, SLA, SLC26A3, SLC26A6, SLC67A1, SOD2, SOSTDC1, SOX17, SPARCL1, SPATA20, SPINK2, SPON1, SPRY1, SSRP1, ST14, SULT1C2, TCEA2, TCL1A, TFF1, TFF3, TGFBR2, THAP12, THBS1, THBS2, THY1,
TKT, TLR4, TMEM176A, TMEM176B, TNC, TPBG, TPD52, TRAF5, TSPAN3, TSPAN8, TTC39A, TXNIP, TYRP1, UCP2, UROD, VDR, VNN1, VOPP1, WFDC2, WLS, WSB1

Down-regulated or lower (245):
ZNF217 HMOX1 ATF5 TGIF1 KRT13 HERC6 NT5C2 PTPN13 MED13 MX1 PSPH CREB1 PLSCR3 HSD17B11 DES DOK5 CNN3 CITED2 MX2 KIF18A HPCAL1 MEIS2 PLEKHA5 LMO2 FSTL1
KLF11 HSPA2 KAZN RHOB ALDH1A3 AQP3 SLC24A3 NEK2 PPP1R15A CAPN2 EDEM1 CEP55 TMEM123 ASB9 GLRX ST6GALNAC5 NEK7 STAR NXT2 SQLE ARID4B FOXD1 RXRA MID1 CDH2
ISG15 DDIT3 GDF15 BTG1 PLAC8 MSMO1 MT1F ZFAND6 CSGALNACT1 ALOX5 GSPT1 LIMCH1 TYROBP IDI1 CREBBP CLIC3 UBB PLCB1 SMS BRD3 FN1 LGALS1 FAM13A WIF1 HMGCS1
SERPINB2 SORBS2 BMP4 PLXND1 ID4 VEGFA NR1D2 OLR1 TEAD1 DKK1 GNE BASP1 SERPINB9 CTH ID1 TBC1D31 GLUD1 PDGFC MICAL2 DBI PTEN RNF19B MT1X NR2F2 PRSS8
CTSH DNAJB1 MKNK2 OAS1 PXMP2 CSRP1 TGFBI TFPI PIAS1 CCNG2 ISCA1 FAM13B KRT81 PPP1R3C TSPAN7 HBP1 TIMP1 TBL1X ADRB2 LHFPL2 PRKCA C2CD2 HOPX TFDP2 GPRC5A
CHIC2 TAX1BP1 GNAQ JPT1 AOPEP SMURF2 WNT5A RAB9A DUSP5 SOAT1 NUPR1 MT1G LRIF1 COMT DAPK1 SRGN FNBP1 AMOTL2 SLC6A14 ACTC1 CEP70 BIRC2 ZFAND5 DNAJB9 CD99
KIF23 ID3 PLK1 ARG2 NSDHL TIAM1 OSER1 CENPE MXI1 SHOC2 LMCD1 ANXA1 SERINC5 GATA6 PHLDA1 SLC47A1 LPAR6 GALC MT1E ARHGDIB ABHD4 AVPI1 GLIPR1 VAMP8 TGM1
MT1H AADAC COL5A2 INSIG1 ATF4 KCTD5 MT1HL1 TBC1D9 PNRC1 CCSER2 MT1M ADGRG6 KCNG1 SMAD6 COBLL1 ATF3 EIF5 IFIT5 IFI44L HERPUD1 S100A11 S100P ARL6IP1 PSMB7 TFPI2
PPM1A BAG3 CREM FZD2 SPRR3 CRISPLD2 CD55 MALL KLF2 DENND1B ANXA2 STK38L SRC ZHX2 ATP6V1G1 TSC22D2 AMIGO2 TIPARP IER2 RAP2B KIF20A USP13 ARMCX3 SASH1 ATP1B1
DDX3X YPEL5 SEC61B SLC16A4 GTPBP8 HPSE RAB32 CNOT8 PLK2 BDNF LBH LY6D ASNS JUNB SPOCK1 NRIP3 DUSP3 EIF1 CADPS2 P3H2

Gene set: Aloisine
